Gene list: CPC010 A375 6H-homoharringtonine-10.0
Species: Homo sapiens
Database: Enrichr library LINCS L1000 Chem Pert
Set type: genes differentially expressed after treatment with a drug or compound
Resource: https://clue.io/

Up-regulated or higher (58):
EN1, AMDHD2, GGA2, EPS8L1, ARID4B, ATP11A, SYK, APMAP, CCR9, BMP15, SLC25A4, CTRL, CCDC59, KCNF1, NPM1, NOX4, CXCR3, HNF4G, FRY, ARHGAP35, GPR107, EPHA3, CDKL3, CCND2, GOLGA1,
ATP2B3, PPFIBP2, CACNG4, BCLAF1, COLQ, NOS3, NPR2, ITGBL1, RAD50, ARID5B, DR1, ARHGAP33, ECH1, HOMER2, ITGA6, DGCR11, LAP3, RAB3GAP2, ARID4A, ALDH7A1, COPZ2, XBP1, NABP1, UTP14A, ARFGAP1,
C6orf62, CACNG5, BAP1, ATP6V1D, NACA, IFNA2, ABCA5, PDE6G

Down-regulated or lower (75):
ACAT1 ACOT7 ADAMTS2 ADO ADSS2 ARHGAP33 ARL1 ATF7IP BAZ1B BCKDHB C1orf35 CAMSAP1 CAPZB CASP3 CASP7 CCNC CENPC CHEK1 CHEK2 CHML CILP CLDN15 COPB2 COPS8 CPNE6
CREBZF CRELD1 CRK CS CSTF1 CUL4B CYP51A1 DAPK2 DAPK3 DBI DFFB DLD DNPH1 DPY19L2P2 DRAP1 DYNLT3 EBP EIF1AX EML3 EPOR ETHE1 EZR FAM222B FBN1 GABRR2
H2BC8 HBB IDUA IL17RC KNOP1 LINC00574 LINC01565 MELK OGT OXCT1 PEBP1 PIN1 PMM2 POU4F3 RECK RFX5 RPL39L RUVBL1 SATB1 SGF29 SLC14A2 TPD52L2 TSPAN4 UBE2J1 YJU2
